# CPC019 PC3 24H-BRD-K11072542-10.0

Organism: Homo sapiens
Source: Enrichr library LINCS L1000 Chem Pert
Set type: genes differentially expressed after treatment with a drug or compound
Resource: https://clue.io/

Up-regulated or higher (23):
- RC3H2 (ring finger and CCCH-type domains 2)
- CDK10 (cyclin dependent kinase 10)
- MTMR7 (myotubularin related protein 7)
- SZRD1 (SUZ RNA binding domain containing 1)
- TSPOAP1 (TSPO associated protein 1)
- DEFB1 (defensin beta 1)
- CCND2 (cyclin D2)
- WNT7A (Wnt family member 7A)
- C6orf62 (chromosome 6 open reading frame 62)
- C1orf116 (chromosome 1 open reading frame 116)
- CEP57 (centrosomal protein 57)
- ECM1 (extracellular matrix protein 1)
- WSB2 (WD repeat and SOCS box containing 2)
- INKA2 (inka box actin regulator 2)
- ECEL1 (endothelin converting enzyme like 1)
- RTN3 (reticulon 3)
- RAD50 (RAD50 double strand break repair protein)
- H2BC4 (H2B clustered histone 4)
- ATXN10 (ataxin 10)
- ODR4 (odr-4 GPCR localization factor homolog)
- CEP104 (centrosomal protein 104)
- TAF1A (TATA-box binding protein associated factor, RNA polymerase I subunit A)
- CLCNKB (chloride voltage-gated channel Kb)

Down-regulated or lower (9):
ACTB, CDKN1A, CES3, DUSP3, GPD2, LSR, MYL9, TCERG1, TM9SF3
